Organism: Homo sapiens
Source: Harmonizome dataset NIBR DRUG-seq U2OS MoA Box Gene Expression Profiles
Set type: drug perturbation
Association: gene-drug perturbation associations by differential expression of gene following drug perturbation
Measurement: gene expression by RNA-seq

Increased expression (5):
RPL32, RTRAF, RPL31, KLHDC7B, SRP14

Decreased expression (1):
- ZMPSTE24 (zinc metallopeptidase STE24)

Set: BA-87-NF64_1uM
Dose=1uM, Naftopidil, alpha1D-Adrenoceptor Antagonists targeting ADRA1D (Novartis, 4418)
Link: https://pubchem.ncbi.nlm.nih.gov/compound/4418
